Organism: Homo sapiens
Source: Enrichr library LINCS L1000 Chem Pert
Set type: genes differentially expressed after treatment with a drug or compound
Resource: https://clue.io/

Up-regulated or higher (171):
PKLR OSBPL7 ATOSB PPFIBP2 WFDC8 LRP3 TCF3 TGM5 PPP1R7 AP3B1 ATP6V0A1 WSB2 TG ICAM2 PRR14 LDLRAP1 PRPSAP2 WNT7A SHTN1 PNOC LILRA6 IL27RA MAP2K2 BCL6 HUNK
KERA LHFPL6 PNP XK NUDT18 TGM2 NSUN6 ID3 HSPA1L EPS15 PTN SEC63 AGER RTN3 ITIH4 DEPTOR DPT TAF6 PSG3 SNU13 LIMCH1 BBIP1 LTF TAPBPL NPAS2
KLHL22 IFT81 HBB CYP1A2 CYP2W1 LOXL2 ITGB4 KRT16 ERG NARS1 PRDM9 TP53AIP1 NBR1 EZR H1-10 MIS18A CD44 LOC100508797 PIGF TANC2 DYNC1LI2 SLC14A2 PPP2R5D LETM1 RENBP
MSX1 KLRC3 BTG1 TRAM2 MTMR7 IL17RC TM4SF1 ITPK1 MAP4K5 ZNF148 PIP4K2A IFNW1 KRT5 CLCNKB ID4 JUN INPP5D ZKSCAN4 MICOS10P1 CALD1 ITGBL1 DKFZP434A062 PCCB PTMA PNLIPRP2
NOX5 TAF1D NASP NEU2 KCND3 EID1 SULT1E1 PPIA GTF2E1 PLXNB2 TM9SF1 CPA2 TALDO1 CALU ITCH MEIS3P1 ITGB5 PLCE1 CCND2 CLOCK CYP51A1 COCH SYNRG CHML GRK6
KCNJ12 KRT31 MAPKBP1 PRDM4 PAH NRTN RERE KDM4A ANGPT2 NR4A2 HNRNPA3 HUS1 ASAP2 YRDC ARHGAP19 DMWD LY75 TBC1D1 NOX4 REEP4 KCNA3 PAX8 ITGA2B PATJ MAPRE3
SPICE1 GPRASP3 MAP4K1 NCR3 PDGFRA RNF19B APOBEC3A LOX OGT COX7C KIF22 DCAF11 RREB1 ATXN2L NOS2 CYP2R1 WSB1 IFNGR1 PRDM5 DTX2 CCNC

Down-regulated or lower (234):
ABCA5, ABCA6, ABCF1, ABHD2, ACACB, ACAT1, ACKR5, ACTB, ADAM10, ADAMTS12, ADAMTS2, ADCY10, ADH7, ADRA1A, AFM, AGBL2, AHNAK, AKT3, ALAD, ALPK3, AMACR, AMDHD2, AMZ2, ANGPTL2, ANKRD36BP2,
AP1M2, AP3S2, APBB2, APOBR, APOO, AQP1, ARHGAP25, ARID4B, ARID5B, ARIH2, ARPC2, ASAP3, ASB1, ASIC2, ASIC3, ASPH, ASXL2, ATG9A, ATP6V1D, ATP8B4, ATPAF2, ATXN7L1, AURKA, B3GALT1, BABAM2,
BAD, BAIAP2, BATF, BBS4, BGN, BHLHE40, BICD2, BMP7, BNC2, BNIP3L, BRF2, BSPRY, BTC, BTG1, BTG3, C2CD2, C8A, CA12, CA7, CACNB1, CADM4, CALM1, CALML5, CAMK1G, CASP3,
CCDC106, CCHCR1, CCL18, CCL19, CCL5, CCN2, CCT8, CD84, CD86, CDC25B, CDK7, CDKL5, CDON, CDV3, CEACAM5, CENPC, CENPM, CEP83, CES3, CFLAR, CHD3, CHD9, CHI3L1, CHIC2, CHMP6,
CIAO3, CNIH1, CNOT4, COBLL1, COL10A1, COL8A1, COMT, COPB2, COPS7A, COX15, CREB3L1, CRISP3, CROCC, CRY1, CRYGC, CRYZ, CTNND1, CTSD, CYLD, CYTL1, DAXX, DCC, DDX5, DEGS1, DHRS2,
DIRAS3, DNAI2, DNAJA3, DNAJB4, DNAJC1, DNAJC4, DNALI1, DNASE1L1, DOC2B, DPP6, DSG2, DUS2, DUSP3, DYNC2LI1, EBAG9, EED, EEF1D, EHMT1, EIF4EBP2, ELAC1, ELF5, EML3, ESRRA, ESS2, ETFA,
ETS2, EXOC7, EXOSC8, F7, FBXO46, FERMT2, FGF20, FGFR2, FIS1, FNBP1, FUBP3, GALNT2, GFI1B, GIP, GNA12, GNPDA1, GOLGA7, GOSR2, GPR65, GRIN1, GRIN2C, HADHA, HCN2, HDGFL3, HEBP1,
HEMK1, HFE, HHEX, HIKESHI, HLA-B, HLTF, HOXA11, HOXD10, HPRT1, HRH4, HROB, HTR3B, IFNA2, IGL, IQGAP1, JMJD6, KLF9, KLHL21, LHX1, LOC440792, LYRM1, METRN, MYL9, NGRN, NIPSNAP1,
NSG1, OARD1, PARP1, PHGDH, PLEKHM1, PRR15L, PRR7, PSMC6, PSMD2, PSME2, PTK2B, RAB11B, RAB3GAP1, RHOV, RTL10, SCP2, SH3BP5, SLC25A14, SMIM8, STAT5B, SYNGR3, SYPL1, TBP, TCERG1, TFDP1,
TIMP2, TMCO1, TNFRSF21, UTP25, YJU2, ZNF451, ZNF586, ZNF862, ZNF91

Gene set: CPC014 PC3 24H-BRD-U00779237-10.0
